Organism: Homo sapiens
Source: Harmonizome dataset Tahoe Therapeutics Tahoe 100M Perturbation Atlas
Set type: drug perturbation
Association: gene-drug perturbation associations by differential expression of gene following drug perturbation
Measurement: gene expression by RNA-seq

Increased expression (100):
- FN1 (fibronectin 1)
- EGR1 (early growth response 1)
- TMSB4X (thymosin beta 4 X-linked)
- SERPINB9 (serpin family B member 9)
- VPS72 (vacuolar protein sorting 72 homolog)
- EIF4G2 (eukaryotic translation initiation factor 4 gamma 2)
- RPN1 (ribophorin I)
- RCAN3 (regulator of calcineurin 3)
- TEX14 (testis expressed 14, intercellular bridge forming factor)
- HNRNPA3 (heterogeneous nuclear ribonucleoprotein A3)
- CDA (cytidine deaminase)
- POTEF (POTE ankyrin domain family member F)
- CALM2 (calmodulin 2)
- KDELR2 (KDEL endoplasmic reticulum protein retention receptor 2)
- KRT8 (keratin 8)
- SAE1 (SUMO1 activating enzyme subunit 1)
- HNRNPA2B1 (heterogeneous nuclear ribonucleoprotein A2/B1)
- TYW5 (tRNA-yW synthesizing protein 5)
- CIZ1 (CDKN1A interacting zinc finger protein 1)
- KRT18 (keratin 18)
- PRC1 (protein regulator of cytokinesis 1)
- C12orf75 (chromosome 12 open reading frame 75)
- KPNB1 (karyopherin subunit beta 1)
- PRR11 (proline rich 11)
- HSP90AA1 (heat shock protein 90 alpha family class A member 1)
- RPL21 (ribosomal protein L21)
- YBX1 (Y-box binding protein 1)
- MAP1B (microtubule associated protein 1B)
- TLN1 (talin 1)
- YWHAZ (tyrosine 3-monooxygenase/tryptophan 5-monooxygenase activation protein zeta)
- SET (SET nuclear proto-oncogene)
- PLEC (plectin)
- HMGN2 (high mobility group nucleosomal binding domain 2)
- FLNA (filamin A)
- NBDY (negative regulator of P-body association)
- FKBP1A (FKBP prolyl isomerase 1A)
- RPS4X (ribosomal protein S4 X-linked)
- TAGLN2 (transgelin 2)
- SRP9 (signal recognition particle 9)
- SMARCA2 (SWI/SNF related BAF chromatin remodeling complex subunit ATPase 2)
- MYH9 (myosin heavy chain 9)
- DNAJC5 (DnaJ heat shock protein family (Hsp40) member C5)
- MGST1 (microsomal glutathione S-transferase 1)
- TFRC (transferrin receptor)
- MKI67 (marker of proliferation Ki-67)
- CDK12 (cyclin dependent kinase 12)
- HNRNPA1 (heterogeneous nuclear ribonucleoprotein A1)
- EXOSC8 (exosome component 8)
- CALM1 (calmodulin 1)
- CBX5 (chromobox 5)
- RPL3 (ribosomal protein L3)
- VCAN (versican)
- RPL23 (ribosomal protein L23)
- FTH1 (ferritin heavy chain 1)
- LRP1B (LDL receptor related protein 1B)
- ZNF721 (zinc finger protein 721)
- ARC (activity regulated cytoskeleton associated protein)
- HSPB1 (heat shock protein family B (small) member 1)
- EPRS1 (glutamyl-prolyl-tRNA synthetase 1)
- USP45 (ubiquitin specific peptidase 45)
- SBDS (SBDS ribosome maturation factor)
- PFDN2 (prefoldin subunit 2)
- DHX15 (DEAH-box helicase 15)
- PNKD (PNKD metallo-beta-lactamase domain containing)
- CCT5 (chaperonin containing TCP1 subunit 5)
- COTL1 (coactosin like F-actin binding protein 1)
- LBR (lamin B receptor)
- CDC50A (cell division cycle 50 P4-ATPase accessory subunit A)
- KIAA0319L (KIAA0319 like)
- TMPO (thymopoietin)
- RPS27A (ribosomal protein S27a)
- POLR2B (RNA polymerase II subunit B)
- EIF4A1 (eukaryotic translation initiation factor 4A1)
- NOLC1 (nucleolar and coiled-body phosphoprotein 1)
- KAZN (kazrin, periplakin interacting protein)
- SFPQ (splicing factor proline and glutamine rich)
- AP2B1 (adaptor related protein complex 2 subunit beta 1)
- CHMP5 (charged multivesicular body protein 5)
- CDH2 (cadherin 2)
- BSG (basigin (Ok blood group))
- ALDH1A1 (aldehyde dehydrogenase 1 family member A1)
- RPL4 (ribosomal protein L4)
- HP1BP3 (heterochromatin protein 1 binding protein 3)
- APP (amyloid beta precursor protein)
- DNAJB6 (DnaJ heat shock protein family (Hsp40) member B6)
- TPM1 (tropomyosin 1)
- FSCN1 (fascin actin-bundling protein 1)
- SOD1 (superoxide dismutase 1)
- OPTN (optineurin)
- TRAM1 (translocation associated membrane protein 1)
- CCT3 (chaperonin containing TCP1 subunit 3)
- NSMCE2 (NSE2 SUMO ligase component of SMC5/6 complex)
- C11orf58 (chromosome 11 open reading frame 58)
- PBX1 (PBX homeobox 1)
- UBQLN1 (ubiquilin 1)
- LMAN1 (lectin, mannose binding 1)
- HSPD1 (heat shock protein family D (Hsp60) member 1)
- RPL15 (ribosomal protein L15)
- PDAP1 (PDGFA associated protein 1)
- GRHL1 (grainyhead like transcription factor 1)

Decreased expression (100):
- PDE4D (phosphodiesterase 4D)
- NDRG1 (N-myc downstream regulated 1)
- ERO1A (endoplasmic reticulum oxidoreductase 1 alpha)
- MYO1E (myosin IE)
- BACE2 (beta-secretase 2)
- GRB10 (growth factor receptor bound protein 10)
- GAPDH (glyceraldehyde-3-phosphate dehydrogenase)
- ITGA2 (integrin subunit alpha 2)
- DSCAM (DS cell adhesion molecule)
- ATP2C2 (ATPase secretory pathway Ca2+ transporting 2)
- FNDC3B (fibronectin type III domain containing 3B)
- HSP90B1 (heat shock protein 90 beta family member 1)
- SAMD4A (sterile alpha motif domain containing 4A)
- EXT1 (exostosin glycosyltransferase 1)
- LAMB3 (laminin subunit beta 3)
- SEMA3C (semaphorin 3C)
- ESYT2 (extended synaptotagmin 2)
- AKAP13 (A-kinase anchoring protein 13)
- PITPNC1 (phosphatidylinositol transfer protein cytoplasmic 1)
- KMT2C (lysine methyltransferase 2C)
- ZNF292 (zinc finger protein 292)
- NR3C1 (nuclear receptor subfamily 3 group C member 1)
- ERRFI1 (ERBB receptor feedback inhibitor 1)
- IGF1R (insulin like growth factor 1 receptor)
- KRT17 (keratin 17)
- ANXA2 (annexin A2)
- PARD3 (par-3 family cell polarity regulator)
- IMMP2L (inner mitochondrial membrane peptidase subunit 2)
- ATOSA (atos homolog A)
- RPS6 (ribosomal protein S6)
- GPRC5A (G protein-coupled receptor class C group 5 member A)
- PTPN12 (protein tyrosine phosphatase non-receptor type 12)
- MAST4 (microtubule associated serine/threonine kinase family member 4)
- MCL1 (MCL1 apoptosis regulator, BCL2 family member)
- SVIL (supervillin)
- ELL2 (elongation factor for RNA polymerase II 2)
- JMJD1C (jumonji domain containing 1C)
- PLAUR (plasminogen activator, urokinase receptor)
- PTPRM (protein tyrosine phosphatase receptor type M)
- MUC16 (mucin 16, cell surface associated)
- ACTG1 (actin gamma 1)
- MGAT5 (alpha-1,6-mannosylglycoprotein 6-beta-N-acetylglucosaminyltransferase)
- PGK1 (phosphoglycerate kinase 1)
- TPT1 (tumor protein, translationally-controlled 1)
- ERBIN (erbb2 interacting protein)
- OSMR (oncostatin M receptor)
- KYNU (kynureninase)
- PTK2 (protein tyrosine kinase 2)
- TJP1 (tight junction protein 1)
- ARID4B (AT-rich interaction domain 4B)
- MMAB (metabolism of cobalamin associated B)
- CEMIP (cell migration inducing hyaluronidase 1)
- CANX (calnexin)
- AGAP1 (ArfGAP with GTPase domain, ankyrin repeat and PH domain 1)
- TRIO (trio Rho guanine nucleotide exchange factor)
- HSPA5 (heat shock protein family A (Hsp70) member 5)
- CSNK1A1 (casein kinase 1 alpha 1)
- STC1 (stanniocalcin 1)
- AKAP9 (A-kinase anchoring protein 9)
- RAB1A (RAB1A, member RAS oncogene family)
- MAP4K4 (mitogen-activated protein kinase kinase kinase kinase 4)
- RBM39 (RNA binding motif protein 39)
- MXD1 (MAX dimerization protein 1)
- BAIAP2L1 (BAR/IMD domain containing adaptor protein 2 like 1)
- TM4SF1 (transmembrane 4 L six family member 1)
- MDM2 (MDM2 proto-oncogene)
- FBXO11 (F-box protein 11)
- SMURF1 (SMAD specific E3 ubiquitin protein ligase 1)
- NPEPPS (aminopeptidase puromycin sensitive)
- EPS8 (EGFR pathway substrate 8, signaling adaptor)
- MACF1 (microtubule actin crosslinking factor 1)
- ZC3HAV1 (zinc finger CCCH-type containing, antiviral 1)
- MBD5 (methyl-CpG binding domain protein 5)
- MED13L (mediator complex subunit 13L)
- EFNA5 (ephrin A5)
- GBE1 (1,4-alpha-glucan branching enzyme 1)
- ZSWIM6 (zinc finger SWIM-type containing 6)
- FOXO3 (forkhead box O3)
- BPTF (bromodomain PHD finger transcription factor)
- LAMC2 (laminin subunit gamma 2)
- HERC4 (HECT and RLD domain containing E3 ubiquitin protein ligase 4)
- TSC22D2 (TSC22 domain family member 2)
- TANC2 (tetratricopeptide repeat, ankyrin repeat and coiled-coil containing 2)
- ITGB1 (integrin subunit beta 1)
- ZNF638 (zinc finger protein 638)
- ARIH1 (ariadne RBR E3 ubiquitin protein ligase 1)
- ATXN1 (ataxin 1)
- SRPK2 (SRSF protein kinase 2)
- ABHD17C (abhydrolase domain containing 17C, depalmitoylase)
- SBF2 (SET binding factor 2)
- UBE2H (ubiquitin conjugating enzyme E2 H)
- KLF6 (KLF transcription factor 6)
- MKLN1 (muskelin 1)
- MED13 (mediator complex subunit 13)
- ZFAND3 (zinc finger AN1-type containing 3)
- IFIH1 (interferon induced with helicase C domain 1)
- CEACAM5 (CEA cell adhesion molecule 5)
- EGFR (epidermal growth factor receptor)
- AHNAK (AHNAK nucleoprotein)
- VIM (vimentin)

Gene set: Dinaciclib_NCI-H2122
Dinaciclib perturbation in NCI-H2122 cell line (Tahoe Therapeutics)
